# LJP005 A549 24H-CGP-60474-0.12

Organism: Homo sapiens
Source: Enrichr library LINCS L1000 Chem Pert
Set type: genes differentially expressed after treatment with a drug or compound
Resource: https://clue.io/

Up-regulated or higher (131):
ABHD4, ACKR3, ADO, ADORA2B, AKAP8L, ARHGEF3, ARPP19, BAG5, BCL10, BEX4, BMP2, BRD2, CBR3, CCDC6, CCDC92, CCL2, CCL5, CDKN1A, CES2, CHERP, DACH1, DAXX, DDX28, DNTTIP2, DPH2,
DSP, DUSP14, DUSP7, DYRK2, EFNB2, EGR1, EIF2S3, EIF4B, ETS1, EXOSC4, FOLR1, FOSL1, FRS2, GADD45A, GALNT3, GLUL, GNA13, GRPEL1, H2AC25, H2BC12L, H2BC9, H4C8, HBEGF, HLA-DQA1, HMOX1,
IER5, IGHMBP2, IKBKB, IKZF5, IL32, IRF6, JAM2, KCTD5, LGALS4, LOC283683, LOC728855, MAFB, MDM2, MECOM, MINDY1, MPPED2, MXRA7, MYC, NGDN, NOP16, NPM3, PALLD, PANX1, PDE2A, PEG3,
PELO, PHLDA1, PLA2G15, PLAT, PMAIP1, PNMA1, POLR1C, PPIF, PRKAR2B, PRKCQ, PRR7, RAE1, RALGDS, RAMP1, RBM15, RBM48, REG1A, RGS10, RIPK1, RPL36, RRP8, RSL1D1, RUBCN, RUNX3, S100A2,
SCG5, SCGB2A2, SDC2, SERPINB2, SESN1, SLC30A1, SMG8, SNIP1, SNN, SNX11, SOCS1, SPTLC2, SST, STK10, STK26, SUPV3L1, TERT, TFF3, TIMM22, TNFRSF10B, TPST2, TRIAP1, TRIM8, TSPAN7, TWNK,
UTP14A, UTP3, WT1, YRDC, ZMAT3, ZNF304

Down-regulated or lower (211):
EHD3, ALOX5, TOP2A, SMC2, CENPE, GALNT14, DCN, ASPM, LACTB2, PDS5A, ARHGEF12, SLC3A1, JCHAIN, CDC25B, NEK2, GNE, GTPBP8, COL6A3, OAS1, LUM, DLGAP5, YKT6, NEAT1, RHOBTB3, AKR1C1,
TTK, MSH2, ATP1B1, CIT, ETV1, TPM2, NAP1L1, TBL1X, COQ2, CEACAM6, NUSAP1, FLRT3, LXN, EML4, RBPMS, UBR7, SPTBN1, PYGB, KIF11, EIF2AK2, IFI16, PDE4B, HMGB1, PLPP2, AGR2,
TGFBR2, CP, ID2, NR2F1, NDC80, MAGEA6, NIBAN1, LAMB1, SMARCA1, PLAGL1, SLC1A1, CRIP1, MALL, DHRS9, HBB, SLC26A2, SRGN, COL1A2, KIF15, SLC5A3, SPARC, IGHM, DPP4, AMIGO2, MCM3,
SLC16A4, PLBD1, CCNB2, RIN2, BRCA1, TFPI, HMGA2, NFIB, S100A12, IGFBP1, CEP55, NTS, CDCA3, NCAPG, SGK1, UGP2, MKI67, GLRX, GALC, STMN1, NETO2, ID1, HMGB3, CENPA, CKAP4,
APOBEC3B, CCNA2, TCEA1, AEBP1, HELLS, MAGED1, NPTX2, SVIL, NEK7, RRM2, STAT1, KIF20A, H2AZ2, CCPG1, INPP4B, LCN2, AKR1C2, PSIP1, TPM1, MAGEA3, KIF23, ID3, NCAPG2, MYH10, BNIP3L,
ATAD2, CEP15, NMI, NNMT, MET, TUBA1A, HMMR, RAD51AP1, NREP, SPC25, SLC38A2, TFPI2, MLLT11, MAP7, DPYSL2, PAPSS2, WASHC4, C4BPA, FXYD2, KLHDC2, BUB1, BICC1, CYB5R2, MORC4, COL5A2,
ITGBL1, AGTR1, TUBB4B, SYNE2, CSGALNACT1, ANXA1, HOXB7, PSAT1, FOCAD, LTBP1, ANXA4, PCLAF, SMC4, APOD, ANP32E, CD69, FADS1, NRP1, PDGFRA, VCAN, VTCN1, IGFBP4, COL1A1, SLC4A4, OIP5,
MAN1A1, PKM, RGS2, FGG, HSD17B11, CYBA, PACSIN3, PTPN6, HPGD, PBK, WIPF1, PLSCR1, IGF1R, GSTA4, MARCHF6, TIA1, CDK19, TM4SF1, AQP3, LDHB, STOM, HNRNPA2B1, ATF5, ENTPD4, ST3GAL5,
CD24, QPCT, LGR4, KIF4A, FGB, ADAM10, GTSE1, PLK1, ECT2, PON3, KIF14
